Cell-essential genes in HT-29
Homo sapiens, BioGRID ORCS

Negative selection screen with the Avana library screened in the lentiGuide vector (HT-29 cells; STARS analysis at FDR < 10%).

Cells: HT-29 (Colonic Adenocarcinoma Cell Line)
Setup: Timecourse, 3 Weeks
Phenotype: cell proliferation
Library: Avana (CRISPRn, knockout, Cas9)
Format: Pool, negative selection
Genes scored: 2019
Analysis: STARS
Hit criterion: Score.2 (FDR) < 0.1
Study: Doench JG (2016), PMID 26780180

Hits (978):
DUX4L1 DUX4L3 RPL17-C18orf32 HSPE1 PSMA3 TBC1D3C PSMB5 RPL37 DUX4L4 DUX4L7 WBP11 RPS17 SF3A1 RAN ATP6V1F EEF1A1 SUMO2 SMU1 SNRPD1 FDPS UTP15 SS18L2 EIF2S1 DBR1 ATP6AP1
CDC123 NARS1 PRELID1 RBM22 RPL17 SF3B4 AURKB COPA POLR3A MYC RPS4X VCP UBA1 SNRPA1 CDC16 PCBP2 WEE1 RGPD8 DDX56 SNRPF TBC1D3H CHMP6 KIF18A NPIPA3 NPIPA2
NPIPA1 WDR18 TRNT1 AIRIM NAA10 CCT3 CHAF1B LUC7L3 NBPF15 COPB1 YARS1 EIF1AX PPAN PPAN-P2RY11 EIF4A1 RPS14 ATP6V0C CAPZB TFRC RAB10 PWP2 RPL7A KIF11 MASTL UBTF
WDR43 TBC1D3G TBC1D3 FARSB RPF2 ARL2 NOP58 NPM1 PRPF38A LTO1 RPL27 NCBP2 PPIAL4A PPIAL4C DTYMK RTCB RPL32 NUP133 METTL16 PGD SARS1 DDX5 RPL23 DPH1 SNRPG
BUB3 EIF3CL WDR12 SOD1 ALDOA CRNKL1 DDX55 RPS20 ATP6AP2 CDK1 RPS15A SF1 TARS1 HNF1B YRDC PSMA6 POLR2E RAB6A RPL12 MRPS6 PSMB3 ISCU CYCS PHF5A PSMD14
CSNK1A1 RPS29 MAK16 RPL23A INTS9 PAM16 EIF3G UBR4 PSMB6 DNAJC11 GGPS1 NR2C2AP HSPE1-MOB4 SNRNP40 TIMM10 LRRC37A MMS19 PSMD7 POLE2 NPIPA5 LSM2 GINS2 PSMA1 PPWD1 RPS13
MRPL21 RPS11 RGPD3 UBE2L3 GTF2H2C GTF2H2 COPS5 RUVBL2 WDR75 DPH3 SRBD1 PKD1L1-AS1 RPL29 ELP5 PELP1 HNRNPK EIF2S3 SAE1 RPL4 AARS1 SF3A3 ZBTB7A RPL10A SRSF3 SRSF2
POLR1C POLR2J3 POLR2J2 POLR2J PGK1 SMG1 RPL18A VPS54 XAB2 ETF1 KPNB1 CRKL SCAF4 RPS2 ALG13 KANSL3 RPSA ALDH18A1 CIAO3 RPS3A CDCA8 TRAPPC3 ALG11 CHD4 PPP2R3C
MRE11 PSMA2 NEDD8 TMA16 MRPL10 AARS2 AIFM1 NAE1 GMPS SEPHS2 XPO1 TBC1D3F TRAPPC1 PRPF6 AHCY EIF3A UTP4 SPC25 RPS6 POLR2L ZRSR2 MCM5 SF3A2 INTS11 RMP64
ESPL1 SDHC FNTB TKT ADSL MARS2 CDC7 PSMC6 ATIC RUVBL1 XRN2 SPC24 TXNRD1 NSUN4 PDRG1 DDX54 TOMM22 BUD31 TRMT112 MRPS21 SEC13 SUPV3L1 SMC2 INTS4 CWC22
NSF INTS6 RBM17 UBE2M PAFAH1B1 HDAC3 RPS9 WDR3 RPL11 RNGTT UBL5 UMPS GFM1 DONSON TSR1 BRF2 CDC45 TRAIP TUBB ECT2 TSR2 EXOSC2 ATP1A1 SMC3 RFC3
NCBP1 YARS2 BOP1 PUF60 HEATR1 TFB2M TARS2 XRCC6 NOC3L TOP2A RGPD5 RGPD6 THAP1 DYNLRB1 NDE1 NIP7 SPOUT1 RPL9 RPL31 CTPS1 CDC27 SPDYE2 TPR SEC61A1 RPS16
THOC7 RBM25 PMPCA POLR2I MRPS25 SCAP UFM1 CIAO1 SF3B3 LARS2 DHX8 HSPA9 NACA PSMC5 ANAPC11 MCM2 TAF1C WNK1 RPL7 RPL14 MTREX POLD1 RSL24D1 ELP1 ATP6V1A
U2AF1 RPL13A METTL3 RIC1 NSA2 RPLP2 ELP6 MIS18A IFITM3 RPL19 SRP54 TIMELESS SDE2 DCLRE1B NDUFAB1 UBA2 NFS1 RFC2 RACK1 NOP2 BIRC5 PCNA PRPF8 NUP43 PCID2
VPS45 RPS23 VMA22 LINC03124 SNAPC1 RPS8 RCC1 EMC3 HAUS1 SOD2 AP2M1 PTDSS1 HAUS4 HMGCS1 FARS2 POLD3 CLTC TRIAP1 SNRPD2 MTPAP CPSF2 RRM2 SLC25A26 SF3B5 RPL34
SNU13 SBDS ZMAT2 HSD17B10 NCAPG MBTPS2 GEMIN5 GPI SNW1 ANKLE2 RBM8A TPK1 NDOR1 CKAP5 ERH SNRNP200 RPS25 GET1 BRIX1 ALG2 GINS1 UPF1 KIF23 MMS22L EIF3E
WDR5 TTI1 SLC2A1 RPS27A RPL6 DCTN6 SNAPC5 NUF2 IMP4 GOLGA6L1 RRP12 PPP4C BMS1 SEH1L MRPL45 GEMIN6 BCAS2 AHCYL1 PRMT1 TPX2 PGAM1 DPAGT1 TTC7A CSNK2B PSMC1
TRIB1 GET3 POLR2A MRPS16 WDR82 CDIPT SINHCAF POLR1A RPL3 TRRAP PMPCB PSMD13 SLIRP-OT1 RPL24 ABCE1 CTNNB1 WARS1 PKM PDCD2 PDCD11 UBA52 TXNL4A HMGB1 PIK3C3 PRPF39
APC CENPK 729574 NMD3 RPS24 DAD1 DCPS TUBE1 PPP6C MRPL15 SAMD4B DHX37 FCF1 PSMB4 COPS6 ELL RPL37A CSE1L DDX49 CDC23 DHDDS ACTR6 ATF4 GTF3A HNRNPA2B1
PLRG1 PMM2 PPA1 SF3B2 PES1 EXOSC4 TOMM20 PTBP1 MRPL28 POLR2G CHCHD4 PSMC3 RPL35 CCND1 PPIL1 COPE CCT2 DMAP1 MRPS18B DYNC1H1 DDX10 PSMA5 NHLRC2 TXN UBA5
VRK1 GTPBP4 H3C14 H3C15 WDR74 SNRNP35 ASNS SFPQ GAPDH ATP6V1G1 GRWD1 SSU72 DNAJC17 RPA3 RPL26 NDC80 ATP2A2 PYROXD1 MRPL33 POLR2B SBNO1 IARS1 COPS3 ZNG1C ALG14
ZPR1 RPE EBNA1BP2 ASH2L TANGO6 TTC27 DTL DCTN5 ORC6 MRTO4 RPLP0 ST20 ST20-MTHFS COPB2 POLR3H DKC1 MED12 DOHH GINS4 NCAPD2 RPL36 CIAO2B NOL9 CTU2 GUK1
GOSR2 POLR3D DUT ODR4 STRIP1 PSMA4 MRPS12 ILF2 DBF4 PAXBP1 RPS18 CPSF1 MRPS31 TPI1 DAP3 RPL8 BYSL MRPS7 SCD SNRPE COPG1 RPN1 SMNDC1 CARS1 RAE1
YJU2 RPS19 FARSA DNM2 RPS28 EIF1AD FAU EFR3A HSPA5 KCMF1 CIAPIN1 MRPL16 DYNC1I2 VPS41 POLR2C PSMG4 PTPA PARS2 ZMAT5 PSMD6 SYS1 POLR2D WDR77 WDR7 CENPT
ITGAV RNF113A AFG3L2 EARS2 AHCTF1 CTCF MAPK1 TCP1 SEC63 TOP3A GNPNAT1 TFIP11 DOLK FLII DNAJC8 PSMD3 DARS2 BRF1 SRP14 MRPS35 PPP2CA TRIT1 SNRPB2 MIS18BP1 IPO11
SNRPB UBE2I POP5 RGPD1 UROD ATP6V0B PABPN1 ASPM LSM12 SNRNP27 PELO VPS33A RPL21 PSMD1 METTL14 ABCB7 RBM28 NCOA4 MRGBP COQ4 SETD1A CCDC25 RPL18 UBA3 RSL1D1
SNAPC2 SNRNP25 COA6 NUS1 CCNH BRD4 MRPS11 RPA1 DHPS PKMYT1 RBBP4 NOP16 SACM1L PSMA7 TOE1 KAT8 MCM7 DHX15 TEDC1 SKA3 MRPL18 CHERP ANAPC13 SLC25A3 URB1
RPL28 POLE POLR3B TBC1D3B NEDD1 ARRDC1-AS1 LYRM4 RPL10 MTOR ARGFX KARS1 CNIH4 CPSF3 PFDN2 MED30 NPIPA8 NPIPA7 NMT1 FAM25C FAM25BP FAM25G PRELID3B SMC1A EEF2KMT PGS1
ATP6V1E1 AP1G1 SRSF7 RPA2 EIF4A3 CLP1 SNAP23 VARS2 PPIAL4D HARS2 MFN2 ICE2 NUTF2 CHEK1 RABGGTA LSM6 TUBG1 GTF3C5 EIF3C HSPD1 CNOT3 SDHB CENPW QRSL1 RPP21
ACO2 U2AF2 QARS1 CHAF1A GTF3C6 RTRAF WDR70 TNPO3 RPL15 RPL41 CENPN MARS1 RPLP1 PSMD4 IARS2 EEF2 LSM7 TGS1 OSGEP CCT4 CDC37 RABGGTB HNRNPU SUGP1 EIF5A
LRR1 MED8 LCE1B SPDYE2B RIOK2 RPS26 DDX6 PPP1R8 VMA12 TIGD1 CTNNBL1 PRPF31 PPA2 ELOB ANKRD20A4P ANKRD20A2P ANKRD20A3P ANKRD20A1 LONP1 RPL38 PAK1IP1 OGT PWP1 WDR24 HCFC1
ANKRD49 LETM1 RANGAP1 VARS1 CDAN1 CDC5L DHODH RTTN BANF1 FAM86B1 POLG ZCRB1 RRP1 ALG1 NOP9 PPIAL4G ZBTB11 DCTN2 TUBGCP2 CDRT15P3 TONSL SUMO4 VPS28 MRPS22 EIF5
PTK2 ACTR2 RBM14 RBM14-RBM4 MRPL39 SNF8 MCM6 RAC1 EIF2B3 STT3A AP2S1 TAMM41 SENP6 CLNS1A RRM1 CENATAC CDK7 MTG2 ATP6V1D NUP85 PSMB2 TIMM9 RPS27 ANAPC2 SSRP1
EXOSC5 SOX9 SPRTN GPN1 NBAS SYF2 PNPT1 HEMK2 PRORP GNB1L POLRMT LAS1L UNC50 NELFB IK EIF3I ELOC ACTR1A ZNG1F SLU7 CCAR1 BUB1B YKT6 PRPF19 SPDL1
RPL39 CDC6 KRR1 GTF2H3 PRC1 EIF3F SMC6 ACTL6A MTX2 NOL10 RPP14 HAUS5 HNRNPC GNL2 USP5 AGAP7P CARS2 NMNAT1 EXOSC10 PTCD3 ILF3 ARMC7 SPDYE1 AGAP6 POLR3F
SMG6 TINF2 PPIL4 MTG1 POLR1B COX15 FBL TIMM13 CFAP20 WDR55 SLC7A6OS ADAT2 ELP3 RABIF NOL6 TYMS MRPL43 FOXD4L6 FOXD4L4 FOXD4L3 PLA2G10 RPS5 SGO1 ZBTB17 DPH5
RPS7 TRMT61A LRPPRC HAUS6 SDHA GEMIN4 POLR1H TCF7L2 TUT1 IMP3 OSTC ARIH1 BRAT1 GFPT1 LIMS1 SUPT6H MCM4 ISY1-RAB43 ISY1 POLR2K ELP2 NSMCE1 TRAPPC11 TSPYL5 TBCD
NDC1 ZNF816-ZNF321P ZNF283 RPAIN KDM8 EMC1 MRPL13 SARS2 UFL1 MDN1 INTS14 SMC4 RBBP8 BUD23 RPL36A OIP5 FOXD4 MTERF4 IPO7 UFD1 PSMC2 WDR73 UFSP2 ANAPC15 RPS15
AQR TAF6 PTPRC NRDE2 EMC7 ZNG1B MPI VIRMA CSTF1 MYBBP1A EIF2B5 KRTAP4-2 RPL13 PIAS1 CAD DPH2 RPS10 TTC4 MRPL2 NPLOC4 FEN1 PMF1 PMF1-BGLAP CDK11A MFAP1
CFAP298 RPL5 SAP18
